# MGS425 Human fetal FACS purified primary cells skeletal muscle precursor fraction v unfractionated GSE44227

Organism: Homo sapiens
Source: Enrichr library SysMyo Muscle Gene Sets
Set type: genes differentially expressed in disease samples or models against controls
Resource: http://sys-myo.rhcloud.com/

Up-regulated or higher (17):
AK5, B3GNT5, CD82, CHRNB1, FLNC, FZD10, KCNE5, MYF5, POPDC1, POPDC3, PRUNE2, RAI2, RP11-766F14.2, SGCA, SHD, SYNPO2L, TFDP2

Study: GSE44227
